Organism: Homo sapiens
Source: Enrichr library L1000 Kinase and GPCR Perturbations
Set type: genes differentially expressed after knockdown, knockout, mutation or overexpression of the named gene
Resource: https://clue.io/

Up-regulated or higher (300):
GUCA1B FRMPD4 WDR4 VENTXP1 MYOM2 ANKRD26 TNNI3K PABPC1 DUSP21 OR2J2 CDC14A LOC100131825 MYF5 KDM4A MAPK8 SPTB MLLT10 DKFZP434C153 SLC24A2 SLC4A10 LINC01565 FBXO41 HERC2P3 CIITA OTOF
STK11 SIRT4 TTLL5 PPP1R3A SMG7-AS1 URB1 STAU1 LFNG RRP8 GIPR IL3 TAOK2 CYSLTR1 WNT1 MRS2 ST8SIA2 ABHD8 CACNA1I RORB AUH CDH20 CDX4 KHSRP SOX4 CATSPERG
SLC49A3 FGF8 PURG HOXA10 GAD2 RPL13A GPR173 LGALS13 CCDC82 RPS23 FZD8 LAMP5 GABRB2 GABRR1 B3GALT5 RPS3A SAGE1 FBXO38 ATAT1 POLR2D DUSP13B TP53TG1 ZNF556 MERTK ZNF324B
PSPN ADPRH FAM153A MUSK AFF4 SHANK1 NECTIN1 TADA2A ASIP PLA2R1 SERPINA3 FAM135A PADI4 R3HCC1L CPNE6 PDPR B3GALT1 KIDINS220 FLJ13224 LARGE1 PTPN6 MIP OR2H1 MAPK8IP1 CHKA
KRT35 COPA KCNJ4 IFNA8 ASB4 C5AR2 SLC6A11 CCDC33 ZNF335 IL4 GLRA3 FRMD4B DPP8 OR1D2 EPM2A PCDHA3 ZNF613 SLC6A9 CEP162 CTNS ZNF780B OR3A2 TBX1 TMOD2 THPO
RGS14 ANXA7 TNR PGAM1 IQCK SNX13 GNAT1 GRM5 TBR1 HLCS KISS1 GRID2 BRSK2 ZFYVE9 STAMBPL1 OR1E1 ACOXL IL18BP TMC7 ULK4 NOX3 C5 ARID4B NPHP1 MYRF
RERE ASIC3 NCR1 OR7E24 LOC51145 ACHE SLC2A4 CDKN2D IRF2BP1 CNDP2 CASR ATP2B3 MOS DIAPH2-AS1 ZFAND3 PITX3 HTR3B ADRA1D NEUROG3 KRT36 IL17A GPR135 TNP2 TPT1 BANP
EFNA2 CLDN14 SLC14A2 VIPR2 ZSWIM1 ANKS1B H1-1 WDR46 ZBTB33 DNAJC28 SLC19A4P PCDHGA11 SCRT1 FGF16 ZNF778 MAPK4 MLNR ARHGEF12 KCNJ10 GABRQ WIZ HCFC1 PKD2L2 SUV39H2 H4C7
MYH7 HRC ACTN3 SEMA3B RPL23A EDA TACR3 HTR7P1 LRRC42 PLEKHH3 CASP2 DHRS7 IHH KCNA2 DNM2 CDKN2A-AS1 PBX2 POU6F2 PYGO1 ATP6V1D APOBEC2 PDE6H ANP32CP OR7E19P GRIK3
ATP1B4 INKA2 KCNH1 ILF3 ZNF550 GRIN2D RPL32 SNTB2 HRH3 PARP11 ZSCAN32 EGLN1 RPL7A CALCRL PVT1 PPY2P SEC14L5 GCDH ZNF225 PPIL6 FER1L4 LRRC3 ATP6V0A2 E2F2 PARP1
RPLP0 DRD3 LHCGR RAB30 DISC1 CASS4 ZMYM5 RXFP3 GML PPARD ATXN7L1 OR1G1 TIMM9 GPR37L1 RNF40 TRPC7 PIH1D1 GDF11 CYP2U1 SLC5A2 ABCB7 ANKRD2 GRM7 SULT1B1 RS1
PHLDB1 YJU2B TSG101 IRS4 MARCHF3 TEC SLCO1A2 SARDH C2CD2L OR10H2 CCAR2 H1-3 SYF2 NCOA3 CBLB PAX7 RAPSN NPAS1 SLC25A6 IFNA10 RPS18 RRP1B ATXN3L RFXAP RAB11FIP3

Down-regulated or lower (300):
L2HGDH, PPP2R3C, LINS1, NXF2, UBA52, SYT12, DYM, AKAP3, CCDC28B, TUSC3, MAFK, RBMS1, TRAV8-3, TCP10L, ELSPBP1, ACRV1, ZNF639, CCDC30, ATG10, PPFIA2, RNF186, PKNOX2, RAB1A, CANT1, INSRR,
PML, TIMP1, FNDC11, HNF1A, MAPK11, RNF17, MPIG6B, CNTN2, ZNF821, SLC35E1, CLEC4M, NUP188, CYP3A4, ZMYM6, RPL7, ADAMTS9, CPLX2, HDAC6, NR1I2, SAA3P, CYP3A43, H4C6, ELP6, ARMCX4, OR10H1,
NEUROD4, SLC1A7, PITPNB, PCSK6, RPL13P5, BAIAP2L2, NEU2, PLCH1, TBX10, FBXW10B, KRT3, SLC15A1, PTGIR, HLA-DRB4, CFAP74, SPACA1, AOC4P, PHF8, ADGRG1, SNX29, LOC100130331, BMPR1A, OSM, TMEM209, FABP2,
NABP1, LOC100130741, FUT5, RPL12, RPS25, UBASH3A, SHBG, CRACDL, MATN1, SLC28A1, CAMK1D, PCNX2, RFWD3, LRRC40, TRIM46, TAS2R16, RHCG, CLN8, POLH, NPR2, TFDP3, PRPF31, CAPN11, S1PR2, HUWE1,
FSTL4, YIPF6, LOC646934, GP5, HNRNPH1, TMSB4Y, PRKAA2, RHO, KLHL1, CHRNE, TBCD, PRKN, F2RL3, IKBKE, NPHP4, ABCB11, SYN3, MARCHF8, DCK, ZCCHC4, GPR32, TP53AIP1, AARS1, NUDT7, ACOT11,
AGRP, PES1, SCIN, GAS2L1, KCNC2, KCNA10, SCNN1G, MT4, MR1, CYLC2, SIGLEC7, CDX1, LPAL2, RAD17, MTNR1A, OTUD7B, LGI2, OSBPL10, OCA2, FAM224A, TBL1Y, ARSD, MAP1A, ADAM19, RPL35A,
ANKH, RPL17, PKDREJ, RAD52, ARMC7, GNPTAB, GCK, HLA-G, CYP2C9, GLP1R, SNRK, AZI2, TAS2R7, CMKLR2, SURF2, CERNA1, BCL7B, EPB41L4A-DT, MED18, POU6F1, ICOSLG, ITGB1BP1, MYO7B, MASP1, PHF7,
KBTBD4, ATP8A2, ADAMTS13, GPR107, RAB2A, CHM, TMEM238L, LOC400084, SPOUT1, POLR3D, LOC100507164, ARNT, HFE, WRNIP1, ZC2HC1C, KCTD7, FAM66D, CNTNAP1, MED8, FGF18, PCDHA2, GP6, ARL6IP4, RPS7, MKRN2,
ETV3, TLE6, PLK3, CCNB1, ZNF280B, OTULINL, FCN2, TACR2, SEC14L4, KCNJ5, CTDP1, ELAC1, PPP2R5E, CFAP70, PGK2, BTC, RAB28, BTG4, DRICH1, ZPBP, BORCS8, ANXA2P1, PAFAH2, CPS1-IT1, ZNF236,
TMCO1, RHPN1-AS1, MKRN7P, TBX6, POM121, ADGRA2, CRHR1, ASMT, CYP1A2, CYLC1, SF3A3, SRSF10, KRT19P2, ZC3H7B, COLEC10, RUFY3, RIC3, ST20, KCNJ14, IL5RA, VEZT, CR1, OR2B2, HYDIN, PAPPA2,
APH1B, TRAPPC3, CHRNA6, RGSL1, USP22, MS4A5, CD247, KCNG1, BRD7P3, DPM1, RPL29, BTBD7, KRT19, CCT8L2, NFAT5, KCNJ13, SPRYD7, RPS2P45, CCDC57, MRPS2, POLR2I, ERN2, DCLK2, ESS2, CEP152,
PRAMEF10, LAMB4, CYP2C8, NUP54, PLSCR2, DCAKD, MAP7D3, MADCAM1, IKZF4, SEMA6B, BLZF1, GNL3LP1, ARR3, AGPAT3, COX8A, OCLM, LY6G6D, TMED7, NME6, RPL5, HAP1, SYPL1, PPIA, LETM1, CDC45

Gene set: IKBKE knockdown 96h PC3
